Set: Almonertinib (hydrochloride)_AsPC-1
Species: Homo sapiens
Database: Harmonizome dataset Tahoe Therapeutics Tahoe 100M Perturbation Atlas
Description: Almonertinib (hydrochloride) perturbation in AsPC-1 cell line (Tahoe Therapeutics)
Set type: drug perturbation
Association: gene-drug perturbation associations by differential expression of gene following drug perturbation
Measurement: gene expression by RNA-seq

Increased expression (100):
DHRS9, LAMB3, TMSB10, TPT1, F3, PTMA, ARPC1A, MXD1, KLK10, RPL35A, FTL, ERO1A, MBOAT2, CD55, SACK1A, HSP90AA1, ARPC1B, TXNIP, WSB1, VIM, CALM2, IGFBP3, FTH1, HSPA5, HSP90B1,
CLMP, FERMT1, HMGA1, S100A6, BZW1, FAM13A, INPP4B, S100A10, S100A11, RABGEF1, ZFP36L1, ANXA1, BLZF1, CNOT2, CEACAM6, PGK1, TMBIM1, SMC3, FN1, FUT8, CEACAM5, NUDT4, IER3, SEMA3B, CSTB,
RPS24, AK1, SREK1IP1, ARF4, RPLP1, GBE1, ARF1, EGR1, ZMYND8, RPL31, SF3B2, RPS21, ARPC5, NPSR1, TTC3, FAM107B, DLG1, PPARD, ALCAM, SH3BGRL3, YWHAB, S100A4, STC1, MXI1, SLC25A36,
EXOC1, ERGIC1, KLF6, CD63, ZHX2, MMP7, COG6, DDX17, GORASP2, IMMP2L, VDAC1, RPLP0, NT5C2, MACO1, MT2A, NPEPPS, RPL37, GFPT1, TPI1, SEMA3A, MARCKS, GCC2, UBE2B, FAM3C, PJA2

Decreased expression (100):
AKAP12, NDRG1, ITGA2, SMAD3, ITGB1, ERRFI1, DOCK5, PSD3, FLNB, LMTK2, ITGA6, EFNA5, UBC, SPTBN1, PLEC, RPS2, MYH9, ASPH, SLC20A1, YWHAZ, MYOF, EZR, PABPC1, UACA, JMJD1C,
APLP2, SMURF1, RTN4, VCL, CORO1C, AKAP13, GLS2, TSC22D2, ARHGAP42, ZEB1, CAB39, EEF1A1, MED13L, POTEF, ETS1, TRIO, DSG2, TUFT1, ACTR3, EGFR, LRRFIP1, ASAP2, B4GALT5, ANO6, ABTB2,
SQSTM1, NEK7, CAPN2, PALM2AKAP2, UBR5, DCBLD2, PCBP2, TPM3, HNRNPA2B1, CHD1, KTN1, PRRC2C, AHNAK, ARHGAP26, PPFIBP1, ARHGEF12, FOXO1, LAMC2, TBC1D8, MPRIP, UBA6, FOSL1, WWC1, ASAP1, HIVEP2,
IPO7, CDCP1, NOS1AP, ACTG1, BCL2L1, NPM1, SEPTIN9, ERBIN, DSCAM, FGD6, AP3S1, RIOK3, BNIP3L, PCSK5, MYO1E, SMG1, EPS8, ADAM9, MCL1, CRIM1, FGD4, SERTAD2, CDH17, SLC38A2, RNASE1
